Organism: Homo sapiens
Source: Enrichr library LINCS L1000 Chem Pert
Set type: genes differentially expressed after treatment with a drug or compound
Resource: https://clue.io/

Up-regulated or higher (46):
ACSBG1, ADH5, AKAP9, ALDH18A1, ALOX5AP, AMACR, AMDHD2, ANKRD12, APBB2, APEH, ASRGL1, ATAD2, B9D2, BAG4, BHLHE40, BNC2, C6orf62, CD40, CD47, CD81, CDHR1, CEP43, CLN3, COPZ2, CYLD,
DRD1, EP300, ERGIC3, ERLIN1, KANSL1L, KCND3, LDB3, LMO4, LOC100170939, METTL4, MISP, NOC2L, PRDM5, PROS1, PTK2B, RPAP1, SMC1A, SNCA, SYNGR3, TIPARP, USP14

Down-regulated or lower (31):
DNAJA2, ALDOA, CLPTM1, ASGR2, NET1, ACTB, WASHC3, ATP2A3, C1QA, MARS1, WIPF2, BSPRY, KLHL27, BRD3OS, ALDH9A1, COL4A3, RETREG2, LSM14A, NR2E3, APOOL, AURKA, ITIH3, CCHCR1, CLEC1B, APOC4,
CLCNKB, ARID3B, ARID4B, NREP, IFI44L, STAT5B

Gene list: CPC010 MCF7 24H-BRD-A32449311-10.0
